Gene list: Flnb KO mouse GSE10989 sample 2596
Species: Mus musculus
Database: Enrichr library Gene Perturbations from GEO
Study: GSE10989
Set type: genes differentially expressed after knockdown, knockout, mutation or overexpression of the named gene
Resource: http://www.ncbi.nlm.nih.gov/geo/

Up-regulated or higher (375):
Ankrd37, Serinc2, Cd68, B230117O15Rik, Egr1, Rell1, Rbp1, Adgrg6, Hk2, Bst1, AI607873, Xlr4c, Pfkp, Clic6, Casp12, D130051D11Rik, Rras, Wfdc17, Ctss, Cldn7, Apoc2, Spns2, Plcxd3, Gvin1, Adamts1,
Eno2, Rhou, Mir1931, Tgif1, Slc34a2, Cxcl5, Pgd, Spaca7, Cpxm2, Aox1, Gm19710, Cks1b, Serpinb6b, Gsta4, Gm8096, LOC552906, Il17rb, 4833423F13Rik, Gas2l3, 4930483C01Rik, Slc25a24, Parm1, 6720427H10Rik, St8sia4, Fn1,
B430203I24Rik, Gdpd1, 2700079J08Rik, Klf4, Pir, Hddc2, Klf6, Ano9, Cldn3, Il34, Clec7a, Ighg, Ccl8, Mthfd2, Maoa, Hmox1, Nfkbiz, Gm3373, Il36a, Gbp8, Junb, Ighg1, Slitrk4, Snord47, Kif26b,
AI503301, Mgp, Edn1, Steap1, Muc1, A430061O12Rik, Krt19, Cdkn1a, Ms4a6d, Frk, Niban1, P2ry10, Tubb2b, Jchain, Nrg1, Cldn4, D19Ertd409e, 5930405F01Rik, AW555355, Areg, D17H6S56E-5, Gc, Tlr2, Adgrg2, Aldh1l2,
2410006H16Rik, Kcnip4, Tnfrsf13b, Tnfrsf12a, Igkv15-103, D9Ertd306e, D1Ertd564e, Myc, Gm6756, Igkv6-20, Slfnlnc, 5830411K21RIK, Moxd1, Asns, Scin, Pou2af1, 9630010G10Rik, 3930401B19Rik, Procr, Nfkbie, Ms4a1, Fyb1, Aif1, Ly86, Ccl12,
Lgals3, H2ac23, 9530006C21Rik, Cd44, Rrad, AA407881, Ctla2b, Hspb1, 6430537K16Rik, Lypd6b, Gdf15, Efemp1, Rcc2, Fcgr3, Cd79b, Serpinb6a, Sprr1a, Cd48, Oosp1, Igkv6-25, Asb11, Gbp2b, Ltbp2, Lxn, Igkv12-46,
Smpdl3b, BC023105, Csf2rb2, Vcam1, 9930031P18Rik, B4galnt2, Aldh1a1, Tnc, 6030451C04Rik, Ighg2b, Pla2g4a, Il1rn, Nlrc5, Nrep, Ifi202b, C3ar1, Sox11, Pcdhb17, Fgg, 3110047M12Rik, Ahnak2, C3, Clcf1, Serpina1a, Ptgs2,
A530030E21Rik, Gxylt2, Tes, Pof1b, 5930433N17Rik, Ltb, Igfbp2, Serpine1, GM19773, Mir100hg, Tyrobp, Igkv9-120, D230040A04Rik, Col1a1, 1200015M12Rik, Akr1b8, Timd2, Cp, Phlda3, Gpr65, Hs3st1, A230058F20Rik, Jpt1, Ctps1, D5Ertd505e,
Hoxb5, Cmtm3, F3, Ephx1, Dsel, Eda2r, Tlr1, LOC433053, Igkv6-23, Vopp1, Trib3, C4b, Ankrd1, Akap12, Socs3, Igkv6-14, Clec4n, Plaur, S100a14, AU042950, Serpina10, 5830469G19Rik, Zfp53, Ptpre, Aoc1,
C1qa, Ighm, Gm13238, Cnn2, Lcn2, Rgs19, Igh-VJ558, Gm2897, AU015263, Sema3c, A130012E19Rik, C1qc, C430003N24Rik, Rbp4, Il18r1, C1qb, Tpm4, Marcksl1, D15Wsu126e, Cap1, Iglc2, Mrc1, Aldh1a2, Smoc2, Kcnh8,
Spmip3, Vim, Prg2, Lyz2, S100a6, 8030447M02Rik, Clec4a3, Basp1, B830007D08Rik, Golm1, Cd1d1, Arg2, Dcdc2a, Chrnb1, Serpine2, B130021B11Rik, Cyth4, LOC552902, Mki67, Ugt2b35, Ctxn1, Tmem98, Aldh3a1, 2610028L16Rik, D530037H12Rik,
Cdkn2b, Evi2a, Ddit4l, Flna, 1500009L16Rik, AU021025, Fam3d, Alcam, Apoe, Tubb2a-ps2, Rps9, Tacstd2, Thbs1, Serpina3n, Col3a1, Krt18, Tspan8, Cxcl13, Phgdh, Ubd, Atf5, Apobec1, Aplnr, Dpysl3, Thy1,
Lrg1, AI256396, Macc1, Vgll3, Fos, Igkv8-30, Kdelr3, E430024C06RIK, Rtn4, Serpina3g, Fga, LOC102635020, F2rl1, Scara3, Itpr3, F13a1, P2ry6, Rpl12, Cd72, Mzb1, Cdh6, Lilrb4a, Calhm6, Pea15a, Dusp4,
Stbd1, B930093H17Rik, Ms4a6b, Ugt2b5, Mpeg1, Dsc2, Cd52, Sytl2, Bag2, Bank1, Sertad4, Iglc3, Timp1, Itih3, Ifi44l, Havcr1, Lpxn, Atp12a, 5930427L02Rik, Adh7, Nupr1, 8430436C05RIK, Ptgds, Anxa3, Ifit3,
Gpc3, Cfi, Eppk1, Snhg6, Cbr3, Mab21l3, Iglv1, Cd14, Mal2, Ddit4, Relb, C130075A20Rik, Krt20, 5430404G13Rik, Fgb, Scarb1, Ccn1, 9130221J17Rik, Sprr2f, Irx5, Igkv4-55, Gm4274, Ces2e, 5830408B19Rik, Sftpd

Down-regulated or lower (222):
0610005C13Rik, 0610006L08Rik, 1700028J19Rik, 2500002B13Rik, 2610528J11Rik, 9030619P08Rik, A1cf, Aadat, Aass, Abca13, Abca8a, Abhd1, Abhd3, Acnat2, Acot3, Acsm1, Acsm2, Acsm5, Acy1, Acy3, Adtrp, Afap1l1, AI844685, Akr1c14, Akr1c18,
Akr1d1, Alas2, Alb, Aldh4a1, Alpl, Amacr, Apom, Aqp4, Arhgef39, Aspa, Aspdh, Ass1, Atp4a, Azgp1, B3galnt1, BC038268, BC040756, BC089597, Bco2, Bhmt, Bhmt2, Bpnt1, C1qtnf3, C85328, C8a,
Ca14, Ca4, Cabcoco1, Ceacam1, Ceacam2, Cela1, Ces1e, Ces1g, Ckb, Clcnka, Clec2h, Cmbl, Cndp1, Corin, Cox7a1, Cubn, Cwh43, Cpn1, Cyp27b1, Cyp2c23, Cyp2d12, Cyp2j11, Cyp4b1, Cyp51, D630024D03Rik,
D630029K05Rik, Dcxr, Dhtkd1, Dmgdh, Dnajc12, Dnase1, Dpep1, Dpys, Eci3, Egf, Egfl6, F13b, Fam107a, Fam151a, Fancd2os, Fcamr, Flvcr2, Fmo1, Fmo5, Ftcd, G6pc1, Gatm, Gcdh, Ghr, Gldc,
Glul, Glyctk, Gnmt, Gstz1, Gys2, Haao, Hba-a2, Hbb-b1, Hdc, Hnmt, Hpd, Hsbp1l1, Hsd17b11, Hsd17b14, Hsd3b2, Hsd3b6, Igfbp3, Igfbp5, Ivd, Kcnj1, Kl, Klf15, Klk1b9, Klkb1, Kmo,
Kyat3, Lactb2, Lpar3, Lpl, Lrrc66, Map10, Mccc2, Mep1b, Mfsd2a, Miox, Mpv17l, Mtfp1, Mttp, Nap1l5, Ndrg2, Nepn, Nphs2, Hrg, Oxgr1, Pah, Papss2, Paqr9, Pbld1, Pck1, Pcx,
Pdk2, Pik3c2g, Ppp1r1a, Prodh, Prodh2, Pth1r, Pvalb, Pxmp2, Pzp2, Ren1, Retsat, Rgl1, S100g, Scn4b, Sectm1a, Sectm1b, Serpinf2, Sfxn2, Sgk2, Slc14a2, Slc16a7, Slc16a9, Slc22a19, Slc22a22, Slc22a26,
Slc22a29, Slc22a30, Slc22a5, Slc22a6, Slc22a7, Slc22a8, Slc26a4, Slc2a13, Slc30a2, Slc34a1, Slc34a3, Slc37a4, Slc4a1, Slc51a, Slc5a12, Slc5a2, Slc67a1, Slc6a19, Slc6a20b, Slc7a7, Slc7a8, Slc7a9, Slco1a1, Slco1a6, Sord,
Sugct, Suox, Susd2, Tcea3, Them7, Tmem207, Tmem26, Tmem52b, Tmem64, Tnfaip8, Trim63, Tstd1, Ttc36, Ugt2a3, Ugt3a1, Ugt3a2, Upb1, Vstm2a, Vwce, Wfdc15b, Xist, Zmynd10
